Organism: Homo sapiens
Source: Harmonizome dataset LINCS L1000 CMAP Signatures of Differentially Expressed Genes for Small Molecules
Set type: small molecule perturbation
Association: gene-small molecule associations by differential expression of gene following small molecule perturbation
Measurement: gene expression by L1000 assay

Increased expression (89):
- CST6 (cystatin E/M)
- OBSL1 (obscurin like cytoskeletal adaptor 1)
- F3 (coagulation factor III, tissue factor)
- TMEM158 (transmembrane protein 158)
- CEMIP (cell migration inducing hyaluronidase 1)
- CCN1 (cellular communication network factor 1)
- EPAS1 (endothelial PAS domain protein 1)
- ATP5PD (ATP synthase peripheral stalk subunit d)
- CAV1 (caveolin 1)
- NT5E (5'-nucleotidase ecto)
- PODXL (podocalyxin like)
- TUBA4A (tubulin alpha 4a)
- SCD5 (stearoyl-CoA desaturase 5)
- TPM4 (tropomyosin 4)
- TRD (T cell receptor delta locus)
- LCN2 (lipocalin 2)
- PLEK2 (pleckstrin 2)
- BMAL2 (basic helix-loop-helix ARNT like 2)
- RND3 (Rho family GTPase 3)
- ITGA5 (integrin subunit alpha 5)
- RARRES1 (retinoic acid receptor responder 1)
- CAPN2 (calpain 2)
- MIR22HG (MIR22 host gene)
- ITGB5 (integrin subunit beta 5)
- PHLDA2 (pleckstrin homology like domain family A member 2)
- S100A9 (S100 calcium binding protein A9)
- S100A2 (S100 calcium binding protein A2)
- NRP1 (neuropilin 1)
- LDLRAP1 (low density lipoprotein receptor adaptor protein 1)
- XIST (X inactive specific transcript)
- WNT5B (Wnt family member 5B)
- ZYX (zyxin)
- BOP1 (BOP1 ribosomal biogenesis factor)
- CCN2 (cellular communication network factor 2)
- FXYD5 (FXYD domain containing ion transport regulator 5)
- TRIB2 (tribbles pseudokinase 2)
- TPM1 (tropomyosin 1)
- PAWR (pro-apoptotic WT1 regulator)
- HOMER3 (homer scaffold protein 3)
- DUSP4 (dual specificity phosphatase 4)
- FOSL1 (FOS like 1, AP-1 transcription factor subunit)
- IGFBP7 (insulin like growth factor binding protein 7)
- S100A8 (S100 calcium binding protein A8)
- STEAP1 (STEAP family member 1)
- PHLDA1 (pleckstrin homology like domain family A member 1)
- PERP (p53 apoptosis effector related to PMP22)
- SOX9 (SRY-box transcription factor 9)
- SERPINB2 (serpin family B member 2)
- IL7R (interleukin 7 receptor)
- 1060P11.3
- SMARCA4 (SWI/SNF related BAF chromatin remodeling complex subunit ATPase 4)
- CD9 (CD9 molecule)
- STX1A (syntaxin 1A)
- TRAC (T cell receptor alpha constant)
- PTX3 (pentraxin 3)
- ELANE (elastase, neutrophil expressed)
- PPFIBP1 (PPFIB scaffold protein 1)
- HOPX (HOP homeobox)
- ABCC10 (ATP binding cassette subfamily C member 10)
- F13A1 (coagulation factor XIII A chain)
- MICAL2 (microtubule associated monooxygenase, calponin and LIM domain containing 2)
- ASAP2 (ArfGAP with SH3 domain, ankyrin repeat and PH domain 2)
- TNFRSF12A (TNF receptor superfamily member 12A)
- BAG2 (BAG cochaperone 2)
- ARL4A (ARF like GTPase 4A)
- TUBB6 (tubulin beta 6 class V)
- SERPINE2 (serpin family E member 2)
- SPARC (secreted protein acidic and cysteine rich)
- SATB2 (SATB homeobox 2)
- CAV2 (caveolin 2)
- EREG (epiregulin)
- LTBP1 (latent transforming growth factor beta binding protein 1)
- SPTBN1 (spectrin beta, non-erythrocytic 1)
- SH3BGRL3 (SH3 domain binding glutamate rich protein like 3)
- LOC100286895 (cell division cycle 27 homolog pseudogene)
- RBMS1 (RNA binding motif single stranded interacting protein 1)
- PLBD1 (phospholipase B domain containing 1)
- FGFR3 (fibroblast growth factor receptor 3)
- ALDH1A3 (aldehyde dehydrogenase 1 family member A3)
- CLDN8 (claudin 8)
- S100A12 (S100 calcium binding protein A12)
- MFSD12 (major facilitator superfamily domain containing 12)
- FSTL1 (follistatin like 1)
- GABRE (gamma-aminobutyric acid type A receptor subunit epsilon)
- ZIC1 (Zic family zinc finger 1)
- FST (follistatin)
- CCND2 (cyclin D2)
- TCL1A (TCL1 family AKT coactivator A)
- HBEGF (heparin binding EGF like growth factor)

Decreased expression (101):
- ARPP19 (cAMP regulated phosphoprotein 19)
- GLS (glutaminase)
- EED (embryonic ectoderm development)
- MOAP1 (modulator of apoptosis 1)
- TUBB (tubulin beta class I)
- DCK (deoxycytidine kinase)
- TBC1D9 (TBC1 domain family member 9)
- TM2D3 (TM2 domain containing 3)
- CPNE3 (copine 3)
- CDKN2C (cyclin dependent kinase inhibitor 2C)
- UBE2A (ubiquitin conjugating enzyme E2 A)
- BCL6 (BCL6 transcription repressor)
- HADH (hydroxyacyl-CoA dehydrogenase)
- KDM5D (lysine demethylase 5D)
- DDX17 (DEAD-box helicase 17)
- BNIP3 (BCL2 interacting protein 3)
- TFF1 (trefoil factor 1)
- CXCL14 (C-X-C motif chemokine ligand 14)
- PRORP (protein only RNase P catalytic subunit)
- PCNA (proliferating cell nuclear antigen)
- CYB5A (cytochrome b5 type A)
- MAD2L1 (mitotic arrest deficient 2 like 1)
- PDCD4 (programmed cell death 4)
- TSPAN13 (tetraspanin 13)
- CDK6 (cyclin dependent kinase 6)
- ANK3 (ankyrin 3)
- TFF3 (trefoil factor 3)
- ACKR3 (atypical chemokine receptor 3)
- CA12 (carbonic anhydrase 12)
- OLFML2A (olfactomedin like 2A)
- TFPI2 (tissue factor pathway inhibitor 2)
- GATA3 (GATA binding protein 3)
- DDB2 (damage specific DNA binding protein 2)
- DDIT4 (DNA damage inducible transcript 4)
- PCLAF (PCNA clamp associated factor)
- MOB1A (MOB kinase activator 1A)
- SELENOP (selenoprotein P)
- MINDY1 (MINDY lysine 48 deubiquitinase 1)
- GNPDA1 (glucosamine-6-phosphate deaminase 1)
- XBP1 (X-box binding protein 1)
- PDK3 (pyruvate dehydrogenase kinase 3)
- ARMCX6 (armadillo repeat containing X-linked 6)
- ASCL1 (achaete-scute family bHLH transcription factor 1)
- MTHFD2 (methylenetetrahydrofolate dehydrogenase (NADP+ dependent) 2, methenyltetrahydrofolate cyclohydrolase)
- ESR1 (estrogen receptor 1)
- SCD (stearoyl-CoA desaturase)
- ATP6V1A (ATPase H+ transporting V1 subunit A)
- TOP2A (DNA topoisomerase II alpha)
- GALNT6 (polypeptide N-acetylgalactosaminyltransferase 6)
- MUC1 (mucin 1, cell surface associated)
- RETREG1 (reticulophagy regulator 1)
- ALDH1A1 (aldehyde dehydrogenase 1 family member A1)
- EIF1AY (eukaryotic translation initiation factor 1A Y-linked)
- CCNG1 (cyclin G1)
- FOXJ3 (forkhead box J3)
- EAPP (E2F associated phosphoprotein)
- SELENBP1 (selenium binding protein 1)
- SPDEF (SAM pointed domain containing ETS transcription factor)
- NET1 (neuroepithelial cell transforming 1)
- GSTA1 (glutathione S-transferase alpha 1)
- RNMT (RNA guanine-7 methyltransferase)
- TMEM14A (transmembrane protein 14A)
- MYH10 (myosin heavy chain 10)
- TPD52L1 (TPD52 like 1)
- XPO1 (exportin 1)
- BTBD3 (BTB domain containing 3)
- EIF4B (eukaryotic translation initiation factor 4B)
- UGT2B17 (UDP glucuronosyltransferase family 2 member B17)
- DDX3Y (DEAD-box helicase 3 Y-linked)
- UBE2C (ubiquitin conjugating enzyme E2 C)
- IGF1R (insulin like growth factor 1 receptor)
- NBN (nibrin)
- TMED10 (transmembrane p24 trafficking protein 10)
- MAP2K6 (mitogen-activated protein kinase kinase 6)
- NUPR1 (nuclear protein 1, transcriptional regulator)
- KRT19 (keratin 19)
- PENK (proenkephalin)
- PSMD10 (proteasome 26S subunit, non-ATPase 10)
- WFDC2 (WAP four-disulfide core domain 2)
- RPS4Y1 (ribosomal protein S4 Y-linked 1)
- OLFM1 (olfactomedin 1)
- TSPAN31 (tetraspanin 31)
- DNAJC12 (DnaJ heat shock protein family (Hsp40) member C12)
- TOMM70 (translocase of outer mitochondrial membrane 70)
- AKR1C3 (aldo-keto reductase family 1 member C3)
- CHEK2 (checkpoint kinase 2)
- CCNF (cyclin F)
- LGALS3BP (galectin 3 binding protein)
- UCP2 (uncoupling protein 2)
- YWHAE (tyrosine 3-monooxygenase/tryptophan 5-monooxygenase activation protein epsilon)
- CDK4 (cyclin dependent kinase 4)
- SRP54 (signal recognition particle 54)
- PRKCD (protein kinase C delta)
- UGCG (UDP-glucose ceramide glucosyltransferase)
- RNASE4 (ribonuclease A family member 4)
- EVL (Enah/Vasp-like)
- FIS1 (fission, mitochondrial 1)
- HILPDA (hypoxia inducible lipid droplet associated)
- CDK1 (cyclin dependent kinase 1)
- STAG2 (STAG2 cohesin complex component)
- HMGB2 (high mobility group box 2)

Gene list: BRD-A15010982_10006350_MCF7_24.0_h_10.0_um
